# CB-68-HM58_0.01uM

Organism: Homo sapiens
Source: Harmonizome dataset NIBR DRUG-seq U2OS MoA Box Gene Expression Profiles
Set type: drug perturbation
Association: gene-drug perturbation associations by differential expression of gene following drug perturbation
Measurement: gene expression by RNA-seq

Dose=0.01uM (Novartis)

Increased expression (3):
C6orf58, NCAPD2, RPS18

Decreased expression (1):
HNRNPDL
